# NR0B1

Organism: Homo sapiens
Source: Enrichr library LINCS L1000 CRISPR KO Consensus Sigs
Set type: genes differentially expressed after knockdown, knockout, mutation or overexpression of the named gene
Resource: https://maayanlab.cloud/sigcom-lincs/#/Download

Up-regulated or higher (244):
HEPH, CLIC5, PPFIA1, RFC2, P4HB, CCND1, SLC26A3, DKK2, TPBG, BATF3, CXCL12, U2AF1, RUNX3, KCNN4, PDLIM3, IGFBP2, MYBPC1, NDUFS7, AGR2, KANK2, SCG2, PUF60, TUBB4B, FADS2, PBX1,
LPCAT1, GOLGA8H, HNRNPAB, FBN1, JAM3, CD53, RARRES1, SRSF1, MGLL, MCM5, OAS3, ACTC1, GANAB, PIM1, EEF1A2, PCK1, ABR, TKT, PDGFD, HOPX, ISG15, PXDN, DAPK1, CDC20, CYC1,
ITGB4, GINS2, PCNA, DHCR7, ARPP19, HELLS, ICMT, LMNB1, LMNB2, LY6E, RPS4Y1, SLC52A2, DEFA5, UBE2M, SPINK2, LUM, DCN, PMVK, DDOST, TMEM259, EEF1D, BSG, SRC, LYVE1, AP2M1,
HACL2, GAS1, FBLN5, TRIP13, VCP, PLK1, KRT7, UBE2S, MCM3, ASF1B, HMGCS2, UGT2B17, NKX2-2, COLEC12, CASP10, CYBA, MCM6, PKIA, GOLGA8A, IGFBP5, KIF20A, GPAA1, MOXD1, TGM2, MFAP4,
PEG3, RBP1, MAEA, SUV39H1, ISLR, PTBP1, MAB21L2, SLN, PDGFRA, PCSK1, CDH17, CD320, PLAGL1, DLST, PGAM1, TECR, CHST12, PLAC8, FXYD5, MAGEA12, RPS6KA1, FEN1, GPM6A, MAGEA6, MFAP5,
DGAT1, CD81, STK10, PPP1CA, C7, SNRPA, SLC26A2, PLA2G2A, TSPAN8, IQGAP2, PRMT1, XYLT1, CARHSP1, HMMR, SPON1, WDR1, TLE4, LIG1, FERMT1, COL6A2, FEZ1, KIF2C, LGALS1, ABHD17A, MEOX2,
RCAN2, LAPTM5, SDF4, PRDX1, OIP5, MRC2, PCLAF, EIF1AY, EIF5A, HPGD, PNPLA6, SOX11, STK25, VPS37B, SLC5A6, TSPAN13, FANCL, LTBP3, UNG, DDX39A, RER1, SEC61A1, MFAP2, CCND2, EBP,
SCD, MTHFD1, RNASEH2A, PCGF3, CLCA1, UBR7, SLC75A1, FOXG1, SLC27A2, ATP8A1, MAGEA3, SMTN, ADI1, MCM2, TK1, ID1, LAT2, CNR1, ESPL1, CAD, NFASC, TMSB15A, DACH1, FCGBP, MKNK1,
NES, GLS, CDO1, ATP10B, GOLPH3, TPX2, GSTA4, ABCB1, SCRIB, SLIT2, ADAM12, CCNB1, KIF18B, BST2, DHFR, FGFBP1, IL13RA2, SNRPB, LSP1, HSD17B2, SERPINE2, DUT, PTGIS, OLFM4, IMPDH2,
ADAMTS5, EIF4A1, TYMS, HNRNPM, MCM4, SMAD7, DES, NCOA2, SRSF5, FDPS, NCAPD2, PRKCB, LGR5, FABP7, CDCA4, MMP2, CEACAM5, F2R, KLHL41

Down-regulated or lower (238):
ABHD4, ACOT9, ADIPOQ, ADM, AFP, AHR, AHSG, AKAP9, ALDH2, AMDHD2, ANXA3, APOA2, APOBEC3B, ARG1, ARHGAP29, ARMCX2, ASNS, ATP6V0E2, ATP6V1A, ATXN10, AZU1, BACH1, BAMBI, BANK1, BBOX1,
BCL2A1, BEX4, BID, BIK, BIRC3, BPHL, BPI, BTG1, BTG2, C5AR1, CAP2, CCNH, CD1B, CD1C, CD1E, CD2, CD3D, CD4, CD9, CDH1, CDK14, CDKN1A, CETN2, CFD, CHAC1,
CITED2, CLEC4A, CLEC5A, CLEC7A, CNIH3, CNIH4, CNPY3, COL4A5, CST1, CST4, CSTA, CTSH, CXCL1, CXCL11, CXCL8, CXCL9, CYP4B1, DAXX, DDIT3, DEFA4, DEFB1, DENND1B, DIPK1A, DMTF1, DNAJB9,
DYSF, EAPP, EEF1E1, EFEMP1, EGR1, ELANE, ENAH, EVI2A, EVI5, FAM149A, FBXO28, FN1, FOXC1, FXYD2, FYB1, G0S2, GADD45A, GBE1, GDF15, GLRX, GNG11, GPR65, GSTM3, GYG1, HAT1,
HDAC9, HK2, HMGA1, HSPA1A, IDO1, IFI27, IFRD1, IFT57, IGF2BP3, IGSF1, IL13RA1, IL1RN, IL7R, INHBB, ISG20, JAG1, KCNJ16, KRAS, KRT14, KRT15, KRT5, LGALS2, LPAR6, LPXN, LRP2,
LRRC17, LSM5, LTF, LYZ, MAL, MAOA, MAOB, MARCKSL1, ME2, MET, MGAM, MICA, MICAL2, MID1IP1, MKRN1, MMP9, MNAT1, MNDA, MOSPD1, MRS2, MXI1, NFIL3, NFKBIE, NMD3, NME5,
NRP1, NUDT4, NUPR1, NVL, OGFRL1, ORM1, PAK1IP1, PDCD10, PDGFC, PDP1, PDZK1, PEG10, PHIP, PIGA, PIK3CB, PIK3IP1, PLAAT4, PLK2, PMAIP1, PPP1R15A, PPP1R3C, PRAME, PRCP, PRKAR2B, PRKCI,
PSMF1, PTK2, PTP4A1, PTX3, RASGRP1, RBP4, RCAN1, RCBTB2, REPIN1, RGCC, RGS10, RIT1, RNF5, RWDD2B, S100A12, S100A2, SAT1, SCFD1, SCGB1D2, SCGB2A1, SCGB2A2, SCML1, SERPINA1, SERPINI1, SHROOM2,
SHTN1, SIX1, SLC16A4, SLC25A13, SLC25A36, SLC31A2, SLC7A7, SMS, SMYD2, SRPK1, SRPK2, STC1, STC2, STK39, SVIL, TACSTD2, TBC1D9, TFPI, TGFBR2, THBD, TLR2, TM4SF1, TMEM140, TRIM13, TSC22D1,
UCP2, USP15, USP3, VEGFA, VTCN1, WDR26, WFDC2, YPEL5, ZBTB18, ZC3H15, ZNF277, ZNF395, ZNF467
